Gene list: Eltrombopag
Species: Homo sapiens
Database: Enrichr library LINCS L1000 Chem Pert Consensus Sigs
Set type: genes differentially expressed after treatment with a drug or compound
Resource: https://maayanlab.cloud/sigcom-lincs/#/Download

Up-regulated or higher (248):
CDC42EP3, TNS1, PCDH9, CDK19, PDGFD, AGRN, GULP1, GPI, PHTF2, MGLL, EPHA3, IGSF3, LPIN1, SAP30, MKNK2, SEL1L3, S100A11, ZNF185, NPTX2, AQP3, SELENBP1, XYLT1, ADGRF5, OPN3, LRRC17,
TUBB6, CHST15, MET, SLITRK5, SCNN1A, EGLN3, ARG2, HS2ST1, RGL1, CKB, CSF2RB, SMARCC2, GPR137B, PDE2A, DNAJA3, GAREM1, CTSW, DLC1, GNAS, PNMA2, RAPGEF2, PCLO, SMC1A, CALML5, TULP3,
CTSA, FGF13, LPAR1, TFPI, PNMA8A, DENND3, TFAP2C, PEG10, MMP1, TNFRSF1A, SASH1, SOBP, SRGN, ALCAM, PRKD1, SPOCK1, FGFR3, CAMSAP2, MFAP3L, COL4A5, NID1, ITFG1, LOXL2, ADCY9, PON2,
FMO1, CLU, CLIP2, COL21A1, OSBPL10, TMEM131, NPTX1, PTGDS, TMX4, GSTM3, FAM13A, PLXNB2, SDC1, EPHA2, SCEL, CEACAM6, SLC34A2, ATP1B1, CITED2, PXDN, PRSS8, KAZN, CA2, CLIC5, CTSC,
SEC14L1, GPC4, ABCA2, MOXD1, TLR4, NTAN1, RAB40B, DAAM1, NEBL, VCAM1, DPYSL2, SFRP1, PTPN13, SHROOM2, TFPI2, SLIT2, BLNK, CD9, SSBP2, CEMIP2, IL1R1, NR3C1, CDH11, WDTC1, CYP1B1,
TM9SF3, CYFIP2, EXPH5, BICC1, CX3CL1, NOTCH2, AUTS2, HLA-C, XPO7, DYNLT3, CADPS2, NFATC3, ACSL1, HOPX, FLRT3, HOXC6, STUB1, IGF2BP2, RABEP2, DIPK1A, FARP1, PIK3C2B, DCLK1, GREM1, PRKCZ,
ZNF512B, AOPEP, LY6E, HGF, CCPG1, TUBB2B, PLAT, ERBB2, LIMCH1, EYA1, SMPDL3A, DMXL2, KAT2B, SDC2, SCGB2A2, DAXX, ZFP36L1, DNAJC12, BANK1, PAPSS2, ITGA3, CCNG2, NEDD9, TAP1, LAMB1,
NR2F2, LDB2, GUSB, JCHAIN, CDH6, TNFRSF10B, PLEKHA5, COLEC12, TLE4, SH3BGRL3, PLEKHM1, RGS4, NBEA, TGFBI, CRIP2, WASHC4, SLC20A1, PPP3CA, FKBP4, RBPMS, RPS6KA2, PCGF2, TAC1, TPBG, PPP1R3C,
GRB7, FBN2, NDE1, PTCH1, HOXC10, TRIB3, SOX9, KCTD9, WWTR1, PKD2, SYT1, ZNF217, CRISP3, CXCL14, TSPAN13, BASP1, NETO2, ATP9A, APOD, FN1, SH3BP4, LAMP5, ARNT2, ACTN4, LMO3,
KIF20A, PRUNE2, FGFR1, STK17A, FOXJ3, GEM, GNE, PLCB1, SORL1, COL9A3, A2M, ADGRG6, REEP1, ARHGAP29, SGCE, NR2F1, PRKACB, CXCL12, MAF, CTNND1, HCFC1R1, SLC2A1, PDE4D

Down-regulated or lower (245):
AAMDC, ABCC2, ACTA1, ADA, ADAM28, AEBP1, AGT, AHSG, AKR1B10, AKR1C3, ALG8, APOA1, APOA2, APOB, APOBEC3G, APOC1, APOC2, APOC3, ATP5MC1, BAG2, BATF3, BEX3, BEX4, C3, CA3,
CAPRIN1, CASP1, CCDC85B, CCT6A, CD14, CD163, CD40, CD83, CES1, CFB, CHI3L1, CHST2, CKM, CKMT2, CKS2, CLDN7, CLNS1A, COA4, COL15A1, COQ8A, CRISPLD2, CSRP3, CTSS, CX3CR1, CXCL2,
CXCL5, CXCL8, CYBA, CYP51A1, DDX3Y, DHRS2, DRC9, E2F2, EIF1AY, ELOVL5, ENAH, EREG, F13A1, FAM169A, FCGBP, FOSB, FPR1, FST, FTH1, G0S2, GAB2, GATA3, GFAP, GLUL, GPR183,
GPX1, GPX2, GSTO1, GTPBP8, HACD1, HAS2, HEBP2, HMBS, HMGCS1, HP, HPGD, HPRT1, HSPA14, ICA1, IFITM1, IFITM2, IPO5, KDM5D, KLF2, KLHL41, KRT5, LBP, LCN2, LDB3, LEFTY1,
LGALS2, LGALS4, LGALS9, LGR5, LRRC15, LTF, LYN, MAD2L1, MAP3K5, MDK, METRN, METTL5, MGST2, MMP12, MMP3, MRPL17, MRPL23, MRPL3, MRPL48, MRPS12, MRPS16, MRPS18A, MRPS30, MTPAP, MXRA5,
MYB, MYBPC2, MYC, MYH2, MYH7, MYL2, MYOM1, NAMPT, NARS2, NDUFA8, NDUFB7, NIP7, NR4A2, NSA2, NSG1, NTS, NUSAP1, NXT1, PACSIN3, PAICS, PAK1, PDE4DIP, PDLIM1, PDSS1, PHF11,
PI3, PLA2G2A, PLGRKT, PLTP, PODXL, PPP2R1B, PRDX4, PREB, PSMA1, PSMB4, PSMD10, PSMG1, PSRC1, PTBP3, PTGS2, PTP4A2, PTRH2, PYGM, QDPR, QRSL1, QTRT1, RAB11FIP1, RAB27A, RAD51, RARRES1,
RBM34, RBP1, REG1A, RESF1, RFC2, RFC4, RFK, RGCC, RGS10, RIN3, RPA3, RPS5, RRP12, RRS1, RSL1D1, S100A9, SCD, SCGB2A1, SDF2L1, SELENOW, SERPINA3, SERPINC1, SERPINF1, SFRP4, SH3TC1,
SLA, SLC1A3, SLC39A4, SLC5A6, SLN, SMAD2, SOD2, SORD, SPINK1, SRC, SRSF5, SRSF6, SSR4, SST, SVIL, TAGLN, TALDO1, TBC1D31, TCEAL9, TDO2, TF, TFAM, TFDP2, TFF1, THAP12,
TIPIN, TMEM14A, TMEM14B, TNFAIP2, TNFAIP3, TNNT1, TOMM20, TPM3, TPRKB, TRAF3IP2, TRAPPC3, TSPAN8, TTN, TTR, TUBB2A, UCP2, USE1, VSIG4, VTN, YBX3
